Organism: Homo sapiens
Source: Enrichr library Gene Perturbations from GEO
Set type: genes differentially expressed after knockdown, knockout, mutation or overexpression of the named gene
Resource: http://www.ncbi.nlm.nih.gov/geo/

Up-regulated or higher (350):
ABLIM1, ADA, ADAM21, ADGRD1, AKR1C1, AKR1C3, ALDH1L1-AS2, ALG12, ALX3, ANKRD1, ANXA10, APCS, ARHGAP23, ARHGEF16, ARHGEF17, ARIH2OS, ASGR2, ASIC2, ASIP, ATCAY, AVPR1B, BASP1-AS1, BCDIN3D, BEAN1, BEGAIN,
BMP2, BTN1A1, C16orf82, C1orf226, C1QTNF12, C5AR1, C8B, C8G, C9orf152, CALB2, CCDC68, CCL1, CCL20, CD5, CDX4, CEBPE, CES1, CFAP73, CFAP90, CHADL, CHRM1, CHRNA2, CIMIP2C, CNTNAP1, COL4A2,
CPAMD8, CTB-174D11.1, CX3CL1, CXCL1, CXCL17, CXCL2, CXCL3, CXCL6, CYP2B7P, DBN1, DCDC2B, DDIT4, DHX57, DNAH17, DNAI2, DRC12, DUX4L7, ECRG4, EDARADD, EDN1, EFHD1, EHMT1, ELOCP28, EPN2, EREG,
ERMN, ETS2, FABP3P2, FAM178B, FAM229B, FAM9C, FAR2P2, FBXL7, FBXO27, FGFBP1, FLJ33544, FNDC9, FOLR3, FOXF1, FXYD1, G0S2, GABRA4, GEM, GJA10, GJB1, GJB2, GLB1L2, GNAO1-AS1, GPR158, GPR84,
GPRC5A, GPRC5D, GRPR, GUSBP2, GUSBP5, H1-1, H2AC14, H3C8, H4C15, HAND1, HDAC5, HMGN2P46, HOXA2, HOXB1, HPX, HS3ST3B1, HTR2B, IDH1-AS1, IFNA4, IFNB1, IGFBP6, IGHG1, IGL, IL19, IL1B,
IL24, IL36RN, IL38, INA, INHBA, ISM2, KCNE5, KCNJ11, KHDC3L, KIAA0485, KIF17, KLF17, KLLN, KLRA1P, KRT75, LCN6, LEFTY1, LGALS4, LHFPL1, LHX3, LILRA3, LIMD1-AS1, LIME1, LINC00205, LINC00315,
LINC00410, LINC00459, LINC00473, LINC00639, LINC00838, LINC00868, LINC00922, LINC00958, LINC01214, LINC02874, LOC100130331, LOC100133089, LOC100268168, LOC100270804, LOC100287037, LOC100287098, LOC100287572, LOC100287696, LOC100288781, LOC100289610, LOC100293559, LOC100505515, LOC100505600, LOC100505978, LOC100506088,
LOC100506098, LOC100506259, LOC100506312, LOC100509764, LOC100510451, LOC100996654, LOC101927722, LOC101927815, LOC101929181, LOC101929478, LOC102723704, LOC143188, LOC149684, LOC157503, LOC157740, LOC221814, LOC253044, LOC254896, LOC284912, LOC285628, LOC338963, LOC439938, LOC439951, LOC440934, LOC644656,
LRRC75B, LRRIQ1, LRRTM1, LTB4R2, LUM, LY6H, LYG2, LYZL4, MAP3K12, MAP7D2, MCHR2, MEP1B, MET, MGC40069, MICAL2, MMP1, MMP10, MOK, MRGPRF-AS1, MS4A14, MUCL1, MYOC, MYRF-AS1, NFYC-AS1, NKX2-8,
NLRP10, NLRP14, NPAP1, NR4A1, NUP210L, OOEP, OPRD1, OR2B6, OR51E1, OR51I1, OTOS, PCAT19, PCDH12, PDCD4-AS1, PDE2A, PDE6H, PEAR1, PEX6, PIM1, PIP, PIP5KL1, PLAT, PLB1, PLEKHA7, PLEKHH3,
PLS1, PMCH, PMFBP1, PML, POM121L8P, PPBP, PPP1R1B, PPP1R3E, PPP5D1P, PRELID3A, PROKR2, PRPH, PRR22, PRSS1, PSD3, PSG7, PTGS2, QPCTL, RAB11B, RAB36, RASGEF1B, RASL11B, REM2, RHCG, RND1,
RNF122, RNF186, RPGRIP1, RPL13AP17, RPL23AP53, RPPH1, S100A9, SCG5, SCP2D1, SDS, SEC31B, SEMA3G, SERPINA6, SERPINB2, SERPINB7, SERPINC1, SETD1A, SKAP1, SLC22A24, SLC25A23, SLC35G2, SLC35G3, SLC46A2, SLCO4A1-AS1, SLIT1-AS1,
SLITRK3, SMAD5-AS1, SOAT2, SOD2, SOHLH1, SP7, SPARCL1, SPATA31F2P, SPATA41, SPATC1, SPINK4, SRSF12, STARD6, STYK1, TBC1D29P, TCF7L1, TCHH, TDRD10, TFPI, THBS1, TIGD3, TM4SF20, TMEM105, TMEM63C, TMEM95,
TMT1B, TNFRSF18, TNFSF8, TNNI3, TNNT2, TRPA1, TSLP, TUSC8, UBQLNL, ULBP1, VAX2, VEGFC, VPS13A-AS1, VSIG4, WDR64, ZNF300P1, ZNF384, ZNF385A, ZNF442, ZNF565, ZNF687, ZNF782, ZNF843, ZNRD2-DT, ZSWIM8-AS1

Down-regulated or lower (250):
S100A3, SDR42E1, GBGT1, LOC101929586, PRPF40B, TMED6, POU3F4, FCGR2B, ALOX12, KANK3, COL6A3, LCK, LOC101928273, ADAD2, LOC101928580, TMEM217, HYKK, CACNA1G-AS1, PIK3IP1-DT, LOC100130268, ZNF662, ZBTB20-AS1, NECTIN3, LOC100133461, PECR,
LOC340074, TOM1L2, SPART-AS1, PDZD4, PCDHGA1, SOX18, SPATA4, LOC100505711, LOC101929229, FLJ37201, GPR15, ANXA3, LOC100630918, PAGE4, LOC440149, INO80B, LOC440330, SHROOM2, SULT1C4, LOC100506076, CEP55, PPP1R17, PNOC, LOC101929406, LOC101927478,
LOC653160, VILL, AHNAK2, PHKA1, KCNS1, CD320, LURAP1, DCLK3, GPRIN2, KCNK17, KLHL26, NPHS2, SMTNL1, GFI1, ANP32A-IT1, RAET1E, DRD5, MB, HHLA1, LY6G6F, TG, HSD17B7P2, LOC100287005, GCNT3, ZFAND6,
CLUHP3, NINL, TUBAL3, SNORA71B, RAB40AL, LOC100289058, STPG2, UNC79, LINC00652, C19orf18, RND2, NKX6-2, KIF28P, KBTBD12, TNFRSF10A-DT, MACF1, ACOX2, C8A, LOC100288893, PCDH19, SIGLEC5, FAM27D1, AGRP, LINC01270, ERN2,
SLCO2A1, CSTPP1, RTKN, RBAKDN, BTBD18, TEX22, AADACL2, PLEKHG6, CCDC80, LOC100505928, CYLC1, AMBN, PIH1D2, IL2RB, MIR181A2HG, SMIM24, LOC79160, UBQLN3, GLI4, SLC6A17, LINC00597, CCDC70, KRT18, OR10A4, LOC100133862,
CARMIL3, NTF4, NECAB2, KHDC1L, DZANK1, PACRG-AS1, SPATA33, SPATA45, KLRF1, SPAG4, LRRC25, MAPK8IP1, LOC400654, KRT25, NLRP8, PRDM11, LOC100131354, SEC14L1P1, XKR4, ZNF572, LOC100505608, FOXD1, SPIN2A, LAG3, CA5BP1,
CCDC24, LOC100505474, LINC00515, PINLYP, CAPN12, LOC100287911, SPMIP3, LOC100506858, MALL, CDCA8, C6orf15, CFAP206, LOC729173, OCA2, RPL39L, LOC100129103, KRT2, FGF17, LOC100510649, LOC100190986, PRAME, CENPT, GDAP1L1, LINC01226, GPR65,
FAM110D, HMGB4, FKBPL, WNT1, TMEM178A, ARPIN, LOC389199, ANKRD36C, CPA5, PPY, CYP2J2, FAHD2B, STATH, KRT17P5, CDX2, LOC101929122, OR10H3, LINC01554, KRT32, LOC100506368, HIPK4, LINC00921, LOC100506821, LINC01231, WFIKKN1,
IRX5, COMMD6, IGLV2-11, RAD54L2, IL40, C1QTNF1, ETNPPL, TRIM29, DAPL1, ADAMTS14, ASF1B, OR7A17, AZGP1, CCDC138, LOC100286925, HPCA, NOXO1, STING1, SPRR2G, YBX2, GZMM, CLSTN3, HOXA6, VIPR1, ARMCX2,
LGALS3BP, MLXIPL, LINC00664, BSPRY, ARL8A, ANKRD36B, KCNIP2-AS1, MC4R, PI16, PEX11G, CCN5, GPHB5, CTXN1, UNGP2, OR5P2, CTSG, CD177, CDCA5, EGFLAM-AS4, CHAC2, CDIPTOSP, RNF39, RPS4XP6, FLJ25694, LOC339539

Gene list: MIR155 KD human GSE13296 sample 809
Study: GSE13296
